Atazanavir (sulfate)_NCI-H1573
Homo sapiens, Harmonizome dataset Tahoe Therapeutics Tahoe 100M Perturbation Atlas

Atazanavir (sulfate) perturbation in NCI-H1573 cell line (Tahoe Therapeutics)

Set type: drug perturbation
Association: gene-drug perturbation associations by differential expression of gene following drug perturbation
Measurement: gene expression by RNA-seq

Increased expression (100):
- LAMC2 (laminin subunit gamma 2)
- MCL1 (MCL1 apoptosis regulator, BCL2 family member)
- SOD2 (superoxide dismutase 2)
- ERO1A (endoplasmic reticulum oxidoreductase 1 alpha)
- NDRG1 (N-myc downstream regulated 1)
- CYP24A1 (cytochrome P450 family 24 subfamily A member 1)
- MKI67 (marker of proliferation Ki-67)
- MT2A (metallothionein 2A)
- FAM13A (family with sequence similarity 13 member A)
- PTPN12 (protein tyrosine phosphatase non-receptor type 12)
- SPAG9 (sperm associated antigen 9)
- ERRFI1 (ERBB receptor feedback inhibitor 1)
- GPRC5A (G protein-coupled receptor class C group 5 member A)
- ARRDC3 (arrestin domain containing 3)
- PTPRJ (protein tyrosine phosphatase receptor type J)
- CAMTA1 (calmodulin binding transcription activator 1)
- PABPC1 (poly(A) binding protein cytoplasmic 1)
- MYH9 (myosin heavy chain 9)
- UBC (ubiquitin C)
- ELF3 (E74 like ETS transcription factor 3)
- PTGS2 (prostaglandin-endoperoxide synthase 2)
- PRRC2C (proline rich coiled-coil 2C)
- ZNF292 (zinc finger protein 292)
- RABGEF1 (RAB guanine nucleotide exchange factor 1)
- EGFR (epidermal growth factor receptor)
- CCNL1 (cyclin L1)
- MCTP1 (multiple C2 and transmembrane domain containing 1)
- LAMB3 (laminin subunit beta 3)
- SRRM2 (serine/arginine repetitive matrix 2)
- FHIP1A (FHF complex subunit HOOK interacting protein 1A)
- HNRNPU (heterogeneous nuclear ribonucleoprotein U)
- NGLY1 (N-glycanase 1)
- TNIP1 (TNFAIP3 interacting protein 1)
- ADAM17 (ADAM metallopeptidase domain 17)
- TMEM165 (transmembrane protein 165)
- RBPJ (recombination signal binding protein for immunoglobulin kappa J region)
- UBA6 (ubiquitin like modifier activating enzyme 6)
- B2M (beta-2-microglobulin)
- AGO2 (argonaute RISC catalytic component 2)
- NPC1 (NPC intracellular cholesterol transporter 1)
- TMTC2 (transmembrane O-mannosyltransferase targeting cadherins 2)
- P4HA1 (prolyl 4-hydroxylase subunit alpha 1)
- FRY (FRY microtubule binding protein)
- SREBF2 (sterol regulatory element binding transcription factor 2)
- KMT2E (lysine methyltransferase 2E (inactive))
- DSCAM (DS cell adhesion molecule)
- OGA (O-GlcNAcase)
- CES1 (carboxylesterase 1)
- GSK3B (glycogen synthase kinase 3 beta)
- NDE1 (nudE neurodevelopment protein 1)
- ZMYND8 (zinc finger MYND-type containing 8)
- NAMPT (nicotinamide phosphoribosyltransferase)
- TBC1D22A (TBC1 domain family member 22A)
- RICTOR (RPTOR independent companion of MTOR complex 2)
- BNIP3L (BCL2 interacting protein 3 like)
- PTEN (phosphatase and tensin homolog)
- RPS6KA3 (ribosomal protein S6 kinase A3)
- HIVEP2 (HIVEP zinc finger 2)
- LRRFIP1 (LRR binding FLII interacting protein 1)
- FNIP1 (folliculin interacting protein 1)
- ATP13A3 (ATPase 13A3)
- SETD5 (SET domain containing 5)
- ACSL3 (acyl-CoA synthetase long chain family member 3)
- ANKRD12 (ankyrin repeat domain 12)
- DSPP (dentin sialophosphoprotein)
- MYO1B (myosin IB)
- PHLDA1 (pleckstrin homology like domain family A member 1)
- SMG1 (SMG1 nonsense mediated mRNA decay associated PI3K related kinase)
- CSTB (cystatin B)
- SLMAP (sarcolemma associated protein)
- GBE1 (1,4-alpha-glucan branching enzyme 1)
- IFNAR2 (interferon alpha and beta receptor subunit 2)
- USP34 (ubiquitin specific peptidase 34)
- TPD52 (tumor protein D52)
- ESYT2 (extended synaptotagmin 2)
- IGFBP3 (insulin like growth factor binding protein 3)
- MSN (moesin)
- GNPDA1 (glucosamine-6-phosphate deaminase 1)
- ANO6 (anoctamin 6)
- YEATS2 (YEATS domain containing 2)
- RAP1B (RAP1B, member of RAS oncogene family)
- KCMF1 (potassium channel modulatory factor 1)
- FAM193A (family with sequence similarity 193 member A)
- SEPTIN2 (septin 2)
- SLC25A37 (solute carrier family 25 member 37)
- SP3 (Sp3 transcription factor)
- SLTM (SAFB like transcription modulator)
- WASF2 (WASP family member 2)
- PDE8A (phosphodiesterase 8A)
- ARL5B (ARF like GTPase 5B)
- KDM2A (lysine demethylase 2A)
- CCNI (cyclin I)
- JMJD1C (jumonji domain containing 1C)
- ROBO1 (roundabout guidance receptor 1)
- ZNF638 (zinc finger protein 638)
- EIF1 (eukaryotic translation initiation factor 1)
- MARK3 (microtubule affinity regulating kinase 3)
- ARHGEF12 (Rho guanine nucleotide exchange factor 12)
- PYGL (glycogen phosphorylase L)
- COPA (coat protein complex I subunit alpha)

Decreased expression (100):
TMSB10 GAPDH HSP90B1 THSD4 HSPA5 ASPH TXNRD1 CAV1 GRAMD1B MYOF PTPRM SLC7A11 CEACAM6 HSP90AA1 ACTG1 ANXA2 KRT7 CCND1 RPS24 RIMS2 LOC112694756 RPS25 PHLDB2 PM20D1 AHNAK
S100A10 RPL35A KRT18 ARIH1 RPLP1 IMMP2L INTS6 EGR1 ZSWIM6 MAML3 PDE4D CXCL8 IER3 UGDH TES ENO1 LPP RPS27A HOMER1 TPT1 SMYD3 RPL19 RAB10 NHS LRP12
BZW1 IGFBP5 SCEL RPL34 RPL8 RPS6 GM2A PDLIM5 CEACAM5 AGR2 SEMA4B CST3 NAALADL2 SRGAP1 UGGT2 CUX1 SLC38A2 NR4A1 AHNAK2 RABGAP1L CANX FOXP1 ROCK2 MAP7 RASAL2
TAS2R14 RPL12 FAF1 NABP1 PDIA3 RPL4 GNAS LGALS12 TRAPPC9 ARF1 IFI6 EHBP1 IGF1R HDLBP FTL RPL37 DENND5B RPS8 RNF213 RPLP0 CCSER1 CDC42BPA NTN4 GNB1 ABCC2
